Organism: Homo sapiens
Source: Harmonizome dataset CMAP Signatures of Differentially Expressed Genes for Small Molecules
Set type: small molecule perturbation
Association: gene-small molecule associations by differential expression of gene following small molecule perturbation
Measurement: gene expression by microarray

Increased expression (99):
- ADAM28 (ADAM metallopeptidase domain 28)
- ADGRA2 (adhesion G protein-coupled receptor A2)
- ADH1B (alcohol dehydrogenase 1B (class I), beta polypeptide)
- ALPP (alkaline phosphatase, placental)
- APAF1 (apoptotic peptidase activating factor 1)
- APPBP2 (amyloid beta precursor protein binding protein 2)
- ASMT (acetylserotonin O-methyltransferase)
- C11orf16 (chromosome 11 open reading frame 16)
- C8orf44 (chromosome 8 putative open reading frame 44)
- CACNG3 (calcium voltage-gated channel auxiliary subunit gamma 3)
- CCDC71 (coiled-coil domain containing 71)
- CCND2 (cyclin D2)
- CEACAM5 (CEA cell adhesion molecule 5)
- CITED1 (Cbp/p300 interacting transactivator with ED-rich tail 1)
- CNKSR2 (connector enhancer of kinase suppressor of Ras 2)
- CTNS (cystinosin, lysosomal cystine transporter)
- CTSS (cathepsin S)
- CXCR4 (C-X-C motif chemokine receptor 4)
- CYP2C9 (cytochrome P450 family 2 subfamily C member 9)
- DHX34 (DExH-box helicase 34)
- DIO2 (iodothyronine deiodinase 2)
- DNAJC4 (DnaJ heat shock protein family (Hsp40) member C4)
- DPF1 (double PHD fingers 1)
- DRD2 (dopamine receptor D2)
- EMC3 (ER membrane protein complex subunit 3)
- FAM174B (family with sequence similarity 174 member B)
- FAM76A (family with sequence similarity 76 member A)
- FCAR (Fc alpha receptor)
- FGF9 (fibroblast growth factor 9)
- FHL3 (four and a half LIM domains 3)
- FLJ11292
- GLRA1 (glycine receptor alpha 1)
- GNPTAB (N-acetylglucosamine-1-phosphate transferase subunits alpha and beta)
- GPLD1 (glycosylphosphatidylinositol specific phospholipase D1)
- GPM6B (glycoprotein M6B)
- GRIN1 (glutamate ionotropic receptor NMDA type subunit 1)
- GRM8 (glutamate metabotropic receptor 8)
- GSTT4 (glutathione S-transferase theta 4)
- HAO2 (hydroxyacid oxidase 2)
- HDAC6 (histone deacetylase 6)
- HKDC1 (hexokinase domain containing 1)
- HSPB6 (heat shock protein family B (small) member 6)
- IFI27 (interferon alpha inducible protein 27)
- IFI6 (interferon alpha inducible protein 6)
- IFITM1 (interferon induced transmembrane protein 1)
- KLHL23 (kelch like family member 23)
- LAIR1 (leukocyte associated immunoglobulin like receptor 1)
- LAT2 (linker for activation of T cells family member 2)
- LEF1 (lymphoid enhancer binding factor 1)
- LLGL1 (LLGL scribble cell polarity complex component 1)
- LRRN2 (leucine rich repeat neuronal 2)
- LRRN3 (leucine rich repeat neuronal 3)
- LYZL6 (lysozyme like 6)
- MAGEB4 (MAGE family member B4)
- MBD2 (methyl-CpG binding domain protein 2)
- MC5R (melanocortin 5 receptor)
- MS4A1 (membrane spanning 4-domains A1)
- MUC3B (mucin 3B, cell surface associated)
- MUC8 (mucin 8)
- MX1 (MX dynamin like GTPase 1)
- MX2 (MX dynamin like GTPase 2)
- MYBPC3 (myosin binding protein C3)
- MYL3 (myosin light chain 3)
- NDN (necdin, MAGE family member)
- NOD2 (nucleotide binding oligomerization domain containing 2)
- NPHP1 (nephrocystin 1)
- NPR1 (natriuretic peptide receptor 1)
- NPY (neuropeptide Y)
- NTRK1 (neurotrophic receptor tyrosine kinase 1)
- NTRK2 (neurotrophic receptor tyrosine kinase 2)
- OR52A1 (olfactory receptor family 52 subfamily A member 1)
- PARD6B (par-6 family cell polarity regulator beta)
- PBXIP1 (PBX homeobox interacting protein 1)
- PLCL2 (phospholipase C like 2)
- PPP2R2B (protein phosphatase 2 regulatory subunit Bbeta)
- PTGDS (prostaglandin D2 synthase)
- RAB30 (RAB30, member RAS oncogene family)
- REG1CP (regenerating family member 1 gamma, pseudogene)
- RLN2 (relaxin 2)
- RNF5 (ring finger protein 5)
- RPA4 (replication protein A4)
- SCARF1 (scavenger receptor class F member 1)
- SCN10A (sodium voltage-gated channel alpha subunit 10)
- SEMA4A (semaphorin 4A)
- SEMA4F (ssemaphorin 4F)
- SEMA6C (semaphorin 6C)
- SH3GL3 (SH3 domain containing GRB2 like 3, endophilin A3)
- SHOX2 (SHOX homeobox 2)
- SLC10A2 (solute carrier family 10 member 2)
- SLC24A1 (solute carrier family 24 member 1)
- SMG7 (SMG7 nonsense mediated mRNA decay factor)
- SPHK2 (sphingosine kinase 2)
- TAF1 (TATA-box binding protein associated factor 1)
- THY1 (Thy-1 cell surface antigen)
- TTYH1 (tweety family member 1)
- USP46 (ubiquitin specific peptidase 46)
- VAMP5 (vesicle associated membrane protein 5)
- WNT3 (Wnt family member 3)
- ZNF280B (zinc finger protein 280B)

Decreased expression (100):
- RAB3IL1 (RAB3A interacting protein like 1)
- SLC16A6 (solute carrier family 16 member 6)
- ASPSCR1 (ASPSCR1 tether for SLC2A4, UBX domain containing)
- ZNF428 (zinc finger protein 428)
- TFCP2L1 (transcription factor CP2 like 1)
- ANXA2P1 (annexin A2 pseudogene 1)
- DUSP9 (dual specificity phosphatase 9)
- FRS3 (fibroblast growth factor receptor substrate 3)
- CCNK (cyclin K)
- SEMA7A (semaphorin 7A (JohnMiltonHagen blood group))
- ATG10 (autophagy related 10)
- ACADS (acyl-CoA dehydrogenase short chain)
- TCEAL2 (transcription elongation factor A like 2)
- IDI2-AS1 (IDI2 antisense RNA 1)
- ARPIN (actin related protein 2/3 complex inhibitor)
- PRELID3A (PRELI domain containing 3A)
- IL22 (interleukin 22)
- POMT2 (protein O-mannosyltransferase 2)
- STXBP5L (syntaxin binding protein 5L)
- IRF2BP1 (interferon regulatory factor 2 binding protein 1)
- SLC12A8 (solute carrier family 12 member 8)
- LRP5L (LDL receptor related protein 5 like (pseudogene))
- MCC (MCC regulator of Wnt signaling pathway)
- ZBTB33 (zinc finger and BTB domain containing 33)
- DUSP2 (dual specificity phosphatase 2)
- MCOLN3 (mucolipin TRP cation channel 3)
- C14orf93 (chromosome 14 open reading frame 93)
- COPZ2 (coat protein complex I subunit zeta 2)
- KIT (KIT proto-oncogene, receptor tyrosine kinase)
- ZNF749 (zinc finger protein 749)
- LMO2 (LIM domain only 2)
- EPB41L5 (erythrocyte membrane protein band 4.1 like 5)
- AGPAT4 (1-acylglycerol-3-phosphate O-acyltransferase 4)
- CPLANE1 (ciliogenesis and planar polarity effector complex subunit 1)
- DTX2 (deltex E3 ubiquitin ligase 2)
- AMDHD2 (amidohydrolase domain containing 2)
- CORT (cortistatin)
- TSKU (tsukushi, small leucine rich proteoglycan)
- PPP1R3C (protein phosphatase 1 regulatory subunit 3C)
- LATS1 (large tumor suppressor kinase 1)
- KCNMB4 (potassium calcium-activated channel subfamily M regulatory beta subunit 4)
- TSNAXIP1 (translin associated factor X interacting protein 1)
- PLPPR1 (phospholipid phosphatase related 1)
- CD70 (CD70 molecule)
- PACC1 (proton activated chloride channel 1)
- NTNG1 (netrin G1)
- AOC2 (amine oxidase copper containing 2)
- USP20 (ubiquitin specific peptidase 20)
- SCIN (scinderin)
- SLAMF7 (SLAM family member 7)
- KCTD15 (potassium channel tetramerization domain containing 15)
- EREG (epiregulin)
- SLC9A5 (solute carrier family 9 member A5)
- ITPKA (inositol-trisphosphate 3-kinase A)
- ADAP2 (ArfGAP with dual PH domains 2)
- ALOX12P2 (arachidonate 12-lipoxygenase pseudogene 2)
- LHPP (phospholysine phosphohistidine inorganic pyrophosphate phosphatase)
- NECTIN2 (nectin cell adhesion molecule 2)
- PARP3 (poly(ADP-ribose) polymerase family member 3)
- OLFML2B (olfactomedin like 2B)
- LOC257152
- ZNF442 (zinc finger protein 442)
- TSC22D4 (TSC22 domain family member 4)
- KLF13 (KLF transcription factor 13)
- FBXO31 (F-box protein 31)
- MAP2 (microtubule associated protein 2)
- IPO8 (importin 8)
- OR12D2 (olfactory receptor family 12 subfamily D member 2)
- PRB3 (proline rich protein BstNI subfamily 3)
- KIAA0319L (KIAA0319 like)
- ZNF702P (zinc finger protein 702, pseudogene)
- NPIPB15 (nuclear pore complex interacting protein family member B15)
- GUCY1B2 (guanylate cyclase 1 soluble subunit beta 2 (pseudogene))
- VGF (VGF nerve growth factor inducible)
- COX6A2 (cytochrome c oxidase subunit 6A2)
- CSGALNACT1 (chondroitin sulfate N-acetylgalactosaminyltransferase 1)
- FKBP5 (FKBP prolyl isomerase 5)
- CD82 (CD82 molecule)
- CCDC85C (coiled-coil domain containing 85C)
- CLDN11 (claudin 11)
- MB (myoglobin)
- KRT4 (keratin 4)
- EGLN3 (egl-9 family hypoxia inducible factor 3)
- ASPHD1 (aspartate beta-hydroxylase domain containing 1)
- CYP2J2 (cytochrome P450 family 2 subfamily J member 2)
- HHAT (hedgehog acyltransferase)
- PHC1 (polyhomeotic homolog 1)
- KIFC3 (kinesin family member C3)
- CLSTN3 (calsyntenin 3)
- NME5 (NME/NM23 family member 5)
- CRMP1 (collapsin response mediator protein 1)
- FKBP1B (FKBP prolyl isomerase 1B)
- ZNF446 (zinc finger protein 446)
- AKR1B10 (aldo-keto reductase family 1 member B10)
- ZBTB48 (zinc finger and BTB domain containing 48)
- MAGEA5P (MAGE family member A5, pseudogene)
- RNF43 (ring finger protein 43)
- SPTBN2 (spectrin beta, non-erythrocytic 2)
- CBS (cystathionine beta-synthase)
- TRAIP (TRAF interacting protein)

Gene list: oxaprozin-3794
